Organism: Homo sapiens
Source: Enrichr library LINCS L1000 Chem Pert
Set type: genes differentially expressed after treatment with a drug or compound
Resource: https://clue.io/

Up-regulated or higher (11):
P2RY14 PTMA MEIS3P1 RBCK1 MTMR7 MT1G MAP2K2 NBR1 NCR3 CD40 ADAM10

Down-regulated or lower (14):
ATP6V1D BECN1 C2CD2 CACNB2 CAPNS1 CAPRIN1 CD81 GNB1 HESX1 HNRNPH2 IGHM LPCAT4 MAPKBP1 TCF20

Gene list: CPC016 HT29 6H-aloisine a-10.0
